Set: Top Astrocyte-Enriched Genes In Humans And Mice PMID29892006
Species: Mus musculus
Database: Enrichr library HDSigDB Mouse 2021
Study: PMID:29892006
Set type: gene signatures collected for Huntington's disease research
Resource: https://www.hdinhd.org/

Genes (960):
Aass, Abat, Abca1, Abcb9, Abcd2, Abcd3, Abhd3, Abhd4, Acaa2, Acacb, Acadvl, Acot11, Acox1, Acox2, Acp6, Acsbg1, Acsf2, Acsl3, Acsl6, Acss1, Acss2, Adcy2, Adcyap1r1, Add3, Adhfe1,
Adora2b, Adra1a, Adrb1, Afg1l, Agbl2, Agfg2, Agl, Agpat3, Agpat5, Agt, Ahcyl1, Ahcyl2, Aifm3, Ak4, Akr1b7, Akt2, Alcam, Aldh1a7, Aldh1l1, Aldh4a1, Aldh5a1, Aldh6a1, Aldh7a1, Aldh9a1, Aldoc,
Alpk1, Amer2, Amot, Amt, Angpt1, Angptl1, Angptl4, Ank2, Ankrd29, Antxr1, Aox1, Apc2, Apln, Apoe, Appl2, Aqp4, Aqp9, Arap2, Arhgap32, Arhgap42, Arhgap5, Arhgef10l, Arhgef12, Arhgef26, Arhgef4,
Arl6ip6, Arnt2, Arrb1, Arx, Asap2, Aspg, Asph, Asrgl1, Astn1, Atl2, Atp13a4, Atp13a5, Atp1a2, Atp1b2, Axl, B3galt1, Baalc, Bbox1, Bbs10, Bbs2, Bcan, Bcar3, Bcl2, Bcl6, Bdh2,
Bhlhe40, Bicd1, Bmp7, Bmpr1a, Bmpr1b, Boc, Brinp3, Btbd17, C4b, Cables1, Cachd1, Cacnb1, Cadm1, Cadm2, Camk2g, Capn2, Cat, Cbr3, Cbs, Cc2d2a, Ccdc141, Ccdc18, Ccdc80, Ccdc88c, Ccn1,
Ccnd2, Cd38, Cd44, Cd63, Cdc42ep4, Cdh10, Cdh2, Cdh20, Cdh4, Cdo1, Cecr2, Celsr1, Cenpq, Cep85l, Cfap100, Chic1, Chl1, Chpt1, Chrdl1, Chst1, Chst10, Chst2, Ciart, Ckap5, Ckb,
Clcn2, Cldn10, Clip4, Clmn, Clu, Cluh, Clybl, Cmbl, Cmtm5, Cmya5, Cnn3, Cntfr, Col16a1, Col4a5, Col5a3, Colgalt2, Coro2b, Cpe, Cpq, Cpt1a, Crb1, Crot, Cry2, Csdc2, Csgalnact1,
Cspg5, Csrp1, Cst3, Ctdspl, Cth, Ctnna2, Ctnnd2, Ctso, Cxcl14, Cybrd1, Cyp7b1, Cystm1, Daam2, Dag1, Dbi, Dbt, Dbx2, Dchs2, Dclk1, Dclk2, Dcxr, Ddah1, Ddhd1, Ddit4l, Ddo,
Ddr2, Decr1, Dennd1a, Dgkb, Dglucy, Dhcr7, Dhrs3, Dhtkd1, Dio2, Dipk1c, Dkk3, Dlg5, Dmd, Dmp1, Dnai1, Dner, Dock1, Dock7, Dok5, Dpf3, Dpy19l3, Drp2, Dtna, Dtx1, Dync2h1,
Dzip1, Dzip1l, Echdc2, Ednrb, Efemp1, Efemp2, Efhd1, Efr3b, Efs, Egfl6, Egfr, Egln3, Elmo2, Elmod3, Elovl2, Elovl5, Emp2, Emx2, Emx2os, Enah, Enho, Eno1b, Entpd2, Entpd6, Eogt,
Ephb1, Ephx1, Ephx2, Erbb2, Etfa, Etnppl, Etv4, Eva1a, Evc, Exd1, Eya1, Ezr, F3, Fabp5, Fabp7, Fads1, Fads2, Fam107a, Fam163a, Fam167a, Fam171a1, Fam171b, Fam181a, Fam181b, Fam184a,
Fam20a, Fam227a, Fam228a, Farp1, Fas, Fat1, Fat3, Fbln1, Fbxo2, Fbxo44, Fdft1, Fermt2, Fezf2, Fgd4, Fgd6, Fgf1, Fgf2, Fgfbp3, Fgfr1, Fgfr2, Fgfr3, Fgfrl1, Ficd, Fjx1, Fkbp10,
Fmn2, Fmo1, Fmo4, Fnbp1, Fndc4, Fndc5, Foxg1, Foxo1, Foxred2, Frem2, Frmpd1, Fstl1, Fut10, Fut9, Fxyd1, Fzd1, Fzd2, Fzd7, Gabbr1, Gabra2, Gabra4, Gabrb1, Gabrg1, Gadd45g, Gan,
Gas1, Gask1a, Gcnt4, Gdf10, Gdpd2, Gem, Gfap, Gja1, Gjb2, Gjb6, Glb1l, Gldc, Gli1, Gli2, Gli3, Glis3, Glud1, Glul, Gna14, Gnao1, Gng12, Gpam, Gpc4, Gpc5, Gpc6,
Gpd2, Gpld1, Gpm6a, Gpm6b, Gpr143, Gpr156, Gpr19, Gpr37l1, Gprc5b, Gpt, Gpt2, Gpx8, Gramd1c, Gramd4, Greb1, Grhl1, Gria2, Grid1, Grin2c, Grina, Grm3, Grtp1, Gsap, Gstm2, Gstm5,
Gstm7, Gstz1, Gys1, Hapln1, Hectd2, Hepacam, Heph, Hes1, Hes5, Hey1, Hey2, Hgf, Hhatl, Hhipl1, Hibch, Hif3a, Hlf, Hmgcs1, Hmgn3, Hopx, Hrh1, Hs2st1, Hsd11b1, Hsd17b6, Hsd3b7,
Hsdl2, Hspa2, Hspb8, Htra1, Id2, Id3, Id4, Idh1, Idh2, Idi1-ps1, Ift27, Igdcc4, Igfbp2, Igfbp5, Igsf1, Igsf11, Ikzf2, Il17rd, Il33, Ildr2, Inhbb, Intu, Iqub, Irag1, Islr,
Itga6, Itga7, Itgav, Itgb5, Itgb8, Itih3, Itm2c, Itpkb, Itpr2, Itsn1, Ivd, Kank1, Kcna2, Kcnc4, Kcnd3, Kcnip3, Kcnj10, Kcnj16, Kcnn2, Kcnn3, Kctd15, Kctd6, Kif21a, Kifc3, Kirrel2,
Klf15, Kyat3, L3hypdh, Lamb2, Lcat, Ldhb, Ldhd, Leng8, Lfng, Lgi1, Lgi4, Lgr4, Lgr6, Lhx2, Lifr, Limch1, Lins1, Lix1, Loxl3, Lpar4, Lpin1, Lpin3, Lpp, Lrig1, Lrp1,
Lrp1b, Lrp4, Lrrc8a, Lrrc9, Lsamp, Ltbp1, Luzp2, Lxn, Macf1, Magi2, Magi3, Malat1, Maob, Map3k19, Mapk4, Mapkapk3, Masp1, Mboat2, Mcc, Mcur1, Mdk, Me1, Megf10, Meis2, Mertk,
Mfap3l, Mfge8, Mgat4c, Mgll, Mgst1, Miat, Mid1, Mid2, Mims2, Mlc1, Mmd2, Mmp14, Mmut, Moxd1, Mr1, Mras, Mro, Mroh7, Msi1, Msi2, Msmo1, Mt3, Mthfd1, Mtmr1, Mtss2,
Mtx3, Myh15, Myh6, Myo10, Myo6, Myorg, Naaa, Nacc2, Nadk2, Naprt, Nat8f6, Nat8l, Nav2, Ncam1, Ncan, Nckap5, Ndp, Ndrg2, Neat1, Nebl, Nek6, Nek8, Neo1, Nfatc4, Nfia,
Nfib, Ngef, Nhsl1, Nim1k, Ninl, Nkain4, Nlgn3, Nln, Nme7, Notch1, Notch2, Npas2, Npas3, Nphp3, Nphs1, Npr2, Nqo1, Nr1d1, Nr1h3, Nr2e1, Nr2f1, Nr2f2, Nrbp2, Nrcam, Nrxn1,
Ntm, Ntrk2, Ntrk3, Ntsr2, Nudt12, Nwd1, Oaf, Oat, Olfml1, Omg, Ophn1, Oplah, Otx1, P2ry1, P4ha3, Pacrg, Pacsin3, Palld, Pamr1, Pank1, Papln, Papss2, Paqr6, Paqr7, Paqr8,
Pard3b, Parp3, Parva, Pax6, Pbx1, Pbxip1, Pcdh10, Pcdh17, Pcdh7, Pcdh9, Pcdhga3, Pcdhgb7, Pcdhgc3, Pcdhgc5, Pcsk5, Pde3a, Pde7b, Pde9a, Pdgfrb, Pdk2, Pdk4, Pdlim3, Pdlim4, Pdlim5, Pdp2,
Pdzrn3, Per3, Pex11a, Pfkfb2, Pfkfb3, Pfkm, Pfkp, Pgm1, Phactr3, Phf21b, Phgdh, Phka1, Phkb, Phkg1, Phlpp1, Phyhd1, Phyhipl, Pigs, Pik3ip1, Pipox, Pitpnc1, Pla2g3, Pla2g5, Pla2g7, Plagl1,
Plcd1, Plcd4, Plch1, Pld2, Plekha7, Plekhb1, Plekhf2, Plekhg1, Plekho2, Plin5, Plod2, Plpp3, Plscr4, Plxnb1, Pmm1, Pmp2, Pnisr, Pnpla7, Polr3h, Pomt2, Pon2, Pou2f1, Pou3f2, Pou3f3, Pou3f4,
Ppara, Ppargc1a, Ppil6, Ppp1r1b, Ppp1r3c, Ppp1r3d, Ppp1r3g, Ppp2r2b, Ppp2r5a, Prdm16, Prdm5, Prdx6, Prelp, Prex2, Prkd1, Proca1, Prodh, Prrx1, Prss35, Prxl2a, Psat1, Psd2, Psph, Ptar1, Ptch1,
Ptchd4, Ptn, Ptpn13, Ptpn4, Ptprf, Ptprg, Ptprz1, Ptx3, Pxmp2, Pygb, Pygm, Rab30, Rab34, Rab36, Ramp1, Ranbp3l, Rapgef3, Rasa2, Raver2, Rbp1, Rcn2, Rdh10, Rdh5, Recql5, Rftn2,
Rfx2, Rfx3, Rfx4, Rgcc, Rgma, Rgr, Rgs20, Rgs7, Rhbdf1, Rhobtb3, Rhoj, Rhpn2, Ric3, Rida, Rimklb, Rlbp1, Rnf180, Rnf182, Rnf215, Rora, Rorb, Rpe65, Ryr3, S100a1, S100a16,
S100b, S1pr1, Sall2, Sall3, Sardh, Sash1, Sat1, Scara3, Scg3, Scrg1, Sctr, Sdc2, Sdc4, Sds, Sec14l2, Selenbp1, Sema4a, Sema4b, Sema5b, Sema6d, Serhl, Serpine2, Sesn3, Sfrp1, Sfxn1,
Sfxn5, Sgcd, Sgip1, Sh3pxd2b, Shisa4, Shroom3, Sirpa, Skida1, Slc12a4, Slc13a3, Slc13a5, Slc14a1, Slc15a2, Slc16a9, Slc18b1, Slc1a2, Slc1a3, Slc1a4, Slc20a1, Slc20a2, Slc22a4, Slc25a18, Slc25a20, Slc25a33, Slc25a34,
Slc25a35, Slc25a48, Slc26a6, Slc27a1, Slc2a10, Slc2a12, Slc2a4, Slc30a10, Slc35g2, Slc38a3, Slc39a11, Slc39a12, Slc39a14, Slc3a2, Slc41a1, Slc44a3, Slc48a1, Slc4a4, Slc6a1, Slc6a11, Slc7a10, Slc7a11, Slc7a2, Slc8b1, Slco1c1,
Slitrk2, Smo, Smox, Smpdl3a, Sncaip, Sned1, Snta1, Soat1, Sorbs1, Sorcs2, Sorl1, Sox1, Sox2, Sox21, Sox5, Sox6, Sox9, Spacdr, Sparcl1, Spata1, Spire1, Spon1, Spry2, Srebf1, Srgap3,
Sspn, St3gal4, St6galnac5, Stag3, Steap2, Stk17b, Ston2, Stox1, Strip2, Suox, Sybu, Sycp2, Syne1, Sypl2, Syt11, Tcf7l1, Tcf7l2, Tead1, Tenm3, Tet1, Tex9, Tfap2c, Tfcp2l1, Tgfb2, Thbs3,
Thbs4, Thrb, Thrsp, Timp3, Timp4, Tlcd1, Tlcd5, Tlr3, Tm7sf2, Tmem100, Tmem161b, Tmem164, Tmem176a, Tmem184c, Tmem218, Tmem229a, Tmem44, Tmem47, Tmem51, Tmem82, Tmem9, Tmod2, Tnc, Tnfaip8, Tnfrsf19,
Tnik, Tns3, Tom1l1, Tox, Tpbg, Tpcn1, Tpd52l1, Tpmt, Traf3ip2, Trib2, Tril, Trim9, Trip6, Trpm3, Trps1, Tspan12, Tspan7, Tst, Ttc23, Ttll4, Ttll8, Ttpa, Ttyh1, Ttyh3, Tuba4a,
Tubb2a, Tubb2b, Tubb4b, Tulp3, Ugp2, Unc5c, Usp2, Vangl2, Vav3, Vcam1, Vegfa, Vim, Vit, Vnn1, Wasf3, Wdr17, Wfs1, Wif1, Wnk2, Wnt7a, Wnt7b, Wwc1, Wwtr1, Yap1, Zbtb20,
Zbtb41, Zcchc24, Zdhhc21, Zfhx4, Zfp2, Zfyve21, Zhx3, Zic2, Zic5, Znrf3
